nystatin-4223
Homo sapiens, Harmonizome dataset CMAP Signatures of Differentially Expressed Genes for Small Molecules

Set type: small molecule perturbation
Association: gene-small molecule associations by differential expression of gene following small molecule perturbation
Measurement: gene expression by microarray

Increased expression (97):
- ABCB6 (ATP binding cassette subfamily B member 6 (LAN blood group))
- ABCC8 (ATP binding cassette subfamily C member 8)
- ADAM11 (ADAM metallopeptidase domain 11)
- ADAM7 (ADAM metallopeptidase domain 7)
- ADGRB2 (adhesion G protein-coupled receptor B2)
- ALDOAP2 (ALDOA pseudogene 2)
- ANP32A-IT1 (ANP32A intronic transcript 1)
- APOA1 (apolipoprotein A1)
- ARNT2 (aryl hydrocarbon receptor nuclear translocator 2)
- ATF7IP (activating transcription factor 7 interacting protein)
- BLK (BLK proto-oncogene, Src family tyrosine kinase)
- CACNG4 (calcium voltage-gated channel auxiliary subunit gamma 4)
- CASP1 (caspase 1)
- CCDC71 (coiled-coil domain containing 71)
- CCK (cholecystokinin)
- CDH6 (cadherin 6)
- CEL (carboxyl ester lipase)
- CELA2A (chymotrypsin like elastase 2A)
- CNTNAP2 (contactin associated protein 2)
- COL10A1 (collagen type X alpha 1 chain)
- COL14A1 (collagen type XIV alpha 1 chain)
- CSN2 (casein beta)
- CXCL5 (C-X-C motif chemokine ligand 5)
- CXCR6 (C-X-C motif chemokine receptor 6)
- DDX28 (DEAD-box helicase 28)
- DNAJA4 (DnaJ heat shock protein family (Hsp40) member A4)
- DRC11 (dynein regulatory complex subunit 11)
- EDN3 (endothelin 3)
- EGOT (eosinophil granule ontogeny transcript)
- EYA3 (EYA transcriptional coactivator and phosphatase 3)
- FGB (fibrinogen beta chain)
- FGF8 (fibroblast growth factor 8)
- GPD1 (glycerol-3-phosphate dehydrogenase 1)
- HEXIM1 (HEXIM P-TEFb complex subunit 1)
- HEYL (hes related family bHLH transcription factor with YRPW motif like)
- HSF1 (heat shock transcription factor 1)
- HTR1B (5-hydroxytryptamine receptor 1B)
- IFITM1 (interferon induced transmembrane protein 1)
- IFNA2 (interferon alpha 2)
- IL18R1 (interleukin 18 receptor 1)
- ITGA4 (integrin subunit alpha 4)
- IZUMO4 (IZUMO family member 4)
- JUND (JunD proto-oncogene, AP-1 transcription factor subunit)
- KCND3 (potassium voltage-gated channel subfamily D member 3)
- KCNJ5 (potassium inwardly rectifying channel subfamily J member 5)
- KMT2A (lysine methyltransferase 2A)
- KRTAP5-9 (keratin associated protein 5-9)
- KSR1 (kinase suppressor of ras 1)
- LDB3 (LIM domain binding 3)
- LGALS4 (galectin 4)
- LILRA5 (leukocyte immunoglobulin like receptor A5)
- LOXL3 (lysyl oxidase like 3)
- MAP3K7CL (MAP3K7 C-terminal like)
- MAU2 (MAU2 sister chromatid cohesion factor)
- MFAP5 (microfibril associated protein 5)
- MINK1 (misshapen like kinase 1)
- MPL (MPL proto-oncogene, thrombopoietin receptor)
- MSI1 (musashi RNA binding protein 1)
- NAB2 (NGFI-A binding protein 2)
- NFKBIB (NFKB inhibitor beta)
- NPTX1 (neuronal pentraxin 1)
- NR2F6 (nuclear receptor subfamily 2 group F member 6)
- NRF1 (nuclear respiratory factor 1)
- OCM2 (oncomodulin 2)
- OGFR (opioid growth factor receptor)
- OPRD1 (opioid receptor delta 1)
- OSBPL10 (oxysterol binding protein like 10)
- PATJ (PATJ crumbs cell polarity complex component)
- PCSK6 (proprotein convertase subtilisin/kexin type 6)
- PDE7B (phosphodiesterase 7B)
- PGM5 (phosphoglucomutase 5)
- PITX1 (paired like homeodomain 1)
- PPARA (peroxisome proliferator activated receptor alpha)
- PPFIA4 (PPFI scaffold protein A4)
- RAB36 (RAB36, member RAS oncogene family)
- RAG2 (recombination activating 2)
- RCN3 (reticulocalbin 3)
- REM1 (RRAD and GEM like GTPase 1)
- RGS16 (regulator of G protein signaling 16)
- RHBG (Rh family B glycoprotein)
- SCGB2A1 (secretoglobin family 2A member 1)
- SHMT1 (serine hydroxymethyltransferase 1)
- SLC6A11 (solute carrier family 6 member 11)
- SLITRK2 (SLIT and NTRK like family member 2)
- SPAG11A (sperm associated antigen 11A)
- SPTBN5 (spectrin beta, non-erythrocytic 5)
- SRPK3 (SRSF protein kinase 3)
- ST8SIA4 (ST8 alpha-N-acetyl-neuraminide alpha-2,8-sialyltransferase 4)
- SUSD4 (sushi domain containing 4)
- TBX6 (T-box transcription factor 6)
- TMEM212 (transmembrane protein 212)
- TP53AIP1 (tumor protein p53 regulated apoptosis inducing protein 1)
- TRMT1 (tRNA methyltransferase 1)
- VAV2 (vav guanine nucleotide exchange factor 2)
- ZFP36L2 (ZFP36 like 2 zinc finger CCCH-type)
- ZMIZ2 (zinc finger MIZ-type containing 2)
- ZXDB (zinc finger X-linked duplicated B)

Decreased expression (99):
ZNF816, PLA2G1B, EXOC6B, GLT8D2, FGF13, IER3IP1, RPL23AP32, MFSD12, NDE1, SELL, H3C3, C1orf105, R3HCC1L, GSTCD, LDAF1, RRAGB, KIAA0319L, KRT86, PPP4R3B, SAMSN1, BCL2L2, KANSL1L, CPB1, MYL11, TNFSF9,
CES1, IPO8, CAMKMT, AKR1C4, C8A, GTF2A1, CCDC9, LOC202181, IDI2-AS1, POLR1F, TMSB15A, SEMA7A, ST6GALNAC2, MTCP1, ZNF778, TM6SF1, CNTLN, ZNF391, PXMP4, PALMD, ITIH2, PHF14, CIDEC, PLSCR4, NR1H3,
HOOK1, FMO4, MCMBP, ERAP2, TOM1, DNAH7, CNR2, CYP7B1, PRKAA2, HOXA6, RPH3AL, PAK3, IFT54, REPS2, DYNC1I1, TECTA, ARSB, PLD3, ZNF37BP, GMPR, GPX2, ZNF767P, GARNL3, GID4, MMRN2,
MBTPS2, LENEP, SP1, SLC4A8, CPED1, ZNF225, RPGR, DCAF13, GUCY1A2, SCN8A, SYNE3, PWAR5, THBS3, STRN, MATN3, HOXA1, CLDN11, CDKL3, TMEM242, VGF, AOC2, ETNK2, SLC20A2, SLITRK5
